Organism: Homo sapiens
Source: Enrichr library LINCS L1000 Chem Pert
Set type: genes differentially expressed after treatment with a drug or compound
Resource: https://clue.io/

Up-regulated or higher (84):
- AAK1 (AP2 associated kinase 1)
- AASS (aminoadipate-semialdehyde synthase)
- ACVR1 (activin A receptor type 1)
- ADAMTS7 (ADAM metallopeptidase with thrombospondin type 1 motif 7)
- ADH5 (alcohol dehydrogenase 5 (class III), chi polypeptide)
- AGPAT1 (1-acylglycerol-3-phosphate O-acyltransferase 1)
- ALDOC (aldolase, fructose-bisphosphate C)
- AOX1 (aldehyde oxidase 1)
- AQP1 (aquaporin 1 (Colton blood group))
- ARHGEF3 (Rho guanine nucleotide exchange factor 3)
- ARID1A (AT-rich interaction domain 1A)
- ARMC9 (armadillo repeat containing 9)
- ASB9 (ankyrin repeat and SOCS box containing 9)
- ASRGL1 (asparaginase and isoaspartyl peptidase 1)
- ATG12 (autophagy related 12)
- ATP11A (ATPase phospholipid transporting 11A)
- ATP2C1 (ATPase secretory pathway Ca2+ transporting 1)
- BCLAF1 (BCL2 associated transcription factor 1)
- BIRC2 (baculoviral IAP repeat containing 2)
- C11orf71 (chromosome 11 open reading frame 71)
- CALU (calumenin)
- CAPNS1 (calpain small subunit 1)
- CAPRIN1 (cell cycle associated protein 1)
- CARMIL1 (capping protein regulator and myosin 1 linker 1)
- CASQ1 (calsequestrin 1)
- CAT (catalase)
- CCDC59 (coiled-coil domain containing 59)
- CCR9 (C-C motif chemokine receptor 9)
- CDC27 (cell division cycle 27)
- CDC40 (cell division cycle 40)
- CDC42EP1 (CDC42 effector protein 1)
- CDC42EP4 (CDC42 effector protein 4)
- CDH3 (cadherin 3)
- CEP76 (centrosomal protein 76)
- CHD8 (chromodomain helicase DNA binding protein 8)
- COQ8A (coenzyme Q8A)
- CPD (carboxypeptidase D)
- CPNE6 (copine 6)
- CTRL (chymotrypsin like)
- CYLD (CYLD lysine 63 deubiquitinase)
- DHRS12 (dehydrogenase/reductase 12)
- DHRS7 (dehydrogenase/reductase 7)
- DNAI2 (dynein axonemal intermediate chain 2)
- DNTTIP2 (deoxynucleotidyltransferase terminal interacting protein 2)
- DYNLT1 (dynein light chain Tctex-type 1)
- EDA (ectodysplasin A)
- ELOVL5 (ELOVL fatty acid elongase 5)
- ERAP1 (endoplasmic reticulum aminopeptidase 1)
- FBXL12 (F-box and leucine rich repeat protein 12)
- FLJ42627 (uncharacterized LOC645644)
- FOXF1 (forkhead box F1)
- GADD45B (growth arrest and DNA damage inducible beta)
- GLP2R (glucagon like peptide 2 receptor)
- GPR65 (G protein-coupled receptor 65)
- GRN (granulin precursor)
- GRTP1 (growth hormone regulated TBC protein 1)
- GTF2H3 (general transcription factor IIH subunit 3)
- H4C4 (H4 clustered histone 4)
- HLF (HLF transcription factor, PAR bZIP family member)
- HOMER2 (homer scaffold protein 2)
- IL27RA (interleukin 27 receptor subunit alpha)
- JPT2 (Jupiter microtubule associated homolog 2)
- KIF5C (kinesin family member 5C)
- LAP3 (leucine aminopeptidase 3)
- NFIB (nuclear factor I B)
- PAN2 (poly(A) specific ribonuclease subunit PAN2)
- PAX4 (paired box 4)
- PAX8 (paired box 8)
- PGGT1B (protein geranylgeranyltransferase type I subunit beta)
- PLCE1 (phospholipase C epsilon 1)
- PRCP (prolylcarboxypeptidase)
- PTK2B (protein tyrosine kinase 2 beta)
- RAC2 (Rac family small GTPase 2)
- RASA1 (RAS p21 protein activator 1)
- REX1BD (required for excision 1-B domain containing)
- SH3BP5 (SH3 domain binding protein 5)
- SKIC2 (SKI2 subunit of superkiller complex)
- SLC27A3 (solute carrier family 27 member 3)
- SLC5A6 (solute carrier family 5 member 6)
- SMNDC1 (survival motor neuron domain containing 1)
- TFEB (transcription factor EB)
- TLCD3A (TLC domain containing 3A)
- TWF2 (twinfilin actin binding protein 2)
- UTP14A (UTP14A small subunit processome component)

Down-regulated or lower (36):
HAX1, PKLR, MELK, DUSP4, HSPH1, IL12A, DDR1, TAF6, RB1, DHRS2, ATP6V0E1, HBS1L, PHC1, CTNNA1, TOX4, TJP1, IFI44L, IL16, TAPBPL, CD40, MYO1F, CYP2A7P1, CDH2, ANK2, CPOX,
IL17RC, AQP9, MOG, NR2E3, ZNF821, DAXX, DTX2, EML3, ZNF83, P2RY2, DDX19A

Gene list: CPC009 HEPG2 6H-BRD-K39829853-10.0
